Organism: Homo sapiens
Source: LncRNA2Target, expression changes after lncRNA knockdown or overexpression

Genes that go up (305):
ACSM1 ACTB ACTG1 ACTN1 ACTRT3 AHNAK2 ALDH1B1 ANKRD1 ANKRD20A17P ANKRD40CL ANXA6 ASGR2 ATP8B3 AURKA AURKC AXIN2 BAK1P1 BCAM BHMT2 BTN1A1 BUB1 C12orf71 C1orf115 C1QTNF9 C6orf15
CA2 CABIN1 CALM2 CAPN2 CASQ1 CATIP-AS2 CCL13 CCNB1 CCND1 CD163 CD70 CD9 CEACAMP11 CENPQ CES4A CHKA CHMP7 CHRNA6 CLIC4 COX5BP6 CRMP1 CSNK1E CTNNA2 CTNNB1 CXCR1
CXCR4 CYGB DAZAP2 DCSTAMP DDX17 DDX6 DEF8 DIRAS1 DKK3 DNAJB1 DSTN DUX4L33 EDAR EEF1A1 EFR3A EIF1P6 EIF4G2 ENPP7P10 ENPP7P9 EPAS1 EPB41 EPHA2 EPS8L2 ERLIN2 ERVH48-1
EVPL EWSR1 F12 FAM32A FAT1 FBRS FGF19 FGF7P6 FGFBP1 FHL1 FLRT3 FOXJ1 GABBR1 GAPDHP32 GATA1 GLE1 GOLGA6L2 GPC5 GRIPAP1 H1-0 H1-2 H2AX HAPLN2 HDHD5 HMGB1P49
HMGN2P6 HOXB9 HPS5 HR HRC HSFX1 IER5 IFITM5 IGFL2-AS1 IGLV1-51 IGSF8 IQGAP1 IRF7 KCNJ5 KCTD11 KIF21B KLK7 KRT13 KRT19 KRT8 KRT81 KRT8P33 KRTAP5-AS1 LAMA5 LCN2
LDHA LDLRAD2 LIMS3 LINC00519 LINC01422 LINC01473 LINC01503 LINC02315 LINC02550 LIPE LMO1 LPAR3 LRRD1 MAGEA8 MAGEB2 MAGEC3 MAGOH2P MAPK9 MCAM METRN MIR22HG MMD MT-CO3 MT-ND4 MT2A
MTCO1P1 MUC1 MYL9 MYO7B NCOR1 NDUFC2 NEUROG2 NEXN NKX1-2 NLRP12 NUDT11 NUP98 OCSTAMP OLMALINC OPA3 OPTN OR2B6 OR7E91P OXT PADI3 PAGE1 PCDHA12 PCDHB10 PDGFC PDLIM4
PEX5L PFDN5 PHB1P19 PHF24 PHLDB1 PKMP1 PLAAT1 PLEC PLG PLPP4 PLTP PNMA6B POF1B POU2F3 PPIAP31 PPL PPP1R35 PRAC1 PRKXP1 PRNP PRR5-ARHGAP8 PRSS41 PSAT1 PTK6 QSOX2
RAB20 RAB31 RACGAP1 RAD54B RBP1 RFPL4AL1 RIC8A RN7SL619P RNF157 RNU6-1238P RNU6-762P RNU6-880P ROBO3 ROPN1L-AS1 RPA4 RPL18 RPL19 RPL22P12 RPL27AP RPL3 RPL5 RPL7A RPL7AP9 RPLP1 RPS11
RPS14 RPS16 RPS19 RPS27 RPS5 RPS7 RPSA RRM2 RTL10 S100A10 S100A4 SACK1A-AS1 SCARB2 SCARNA11 SDHDP6 SERPINA1 SERPINE1 SGPL1 SHANK2-AS1 SKI SLAIN1 SLC25A36P1 SLC44A3 SLC45A2 SNAP23P1
SNORA59B SNORA71D SNORD12C SOD3 SOX21 SOX9 STK24 STRAP STX19 SYNGAP1 TAGLN2 TAGLN3 TBC1D3K TCERG1L TEX36 TGM2 TINAGL1 TINF2 TIPE3 TMC3 TMC6 TMEM119 TMEM125 TMEM151A TMOD1
TMSB4X TNFRSF1B TNK2-AS1 TOP2A TPI1 TPT1 TPX2 TRA2B TRIM55 TSPAN17 TSPAN32 TUBA1C TUBBP1 TXNDC12 TXNDC17 TXNP1 UBE2Q2P11 UBE2S UBE2V2P3 VASN VN2R17P WFDC10A WNT1 WWC3-AS1 XRCC5
YBX2 YWHAZ ZFP36L1 ZFP91 ZNF66

Genes that go down (205):
COMTD1, EIF1B-AS1, BRIX1, SLC25A22, ATP5IF1, VCP, PLEKHA3, CARNMT1, NRBP1, FBXL18, CHLSN, POMT2, TMEM106C, HLA-B, TMEM156, CLUH, SH3GL1P2, MYO18B, ACTG1P24, EIF3C, ARHGEF26-AS1, RPL4, MAPT, RPL13A, LRRC28,
FRRS1, FCER1G, MAF, OGDH, SIGMAR1, MED24, SCARNA21, LINC01116, KIF1C, CMBL, ATG9A, MT-CO1, CHERP, SLC3A2, DIP2A, ENPP7P12, RNU6ATAC18P, GATAD2A, STARD13-IT1, MTND1P9, PLD6, MIEF1, LINC01679, SH3BP5-AS1, SLC35H1,
CYTH1, EIF3K, RNU6-118P, UQCR10, SNORD71, THOC3, CELA2B, MIR6510, ORC3, AZI2, GGA2, DIS3, XKR7, CDC34, MSANTD1, SLC7A8, DOT1L, AHCY, MIR4479, CREB3L3, CTSA, PPIAP19, LINC00680, PIK3R6, MECOM,
CEBPZ, KLHL30-AS1, SNORD11, TCOF1, BID, TBC1D9B, SMOC2, GAPDH, PUF60, PPIA, WIPI2, DDRGK1, ALK, TBP, SNX4, MT-ATP6, LRRC47, MAP3K14, LRTM2, BGLAP, H2BC14, SMOC1, RB1CC1, CPT1A, CTNNAL1,
MT-CYB, CLUHP3, GNAS, TXNIP, CORIN, ITGAL, TBC1D24, GRHPR, STEEP1, TMEM126A, MPP1, SLK, RNU12-2P, NUBP1, DDX20, GPI, RASSF8, CHIC1, YWHAZP4, ANKRD60, PES1, ERVK9-11, PAPPA, ZBED6, PTMAP2,
MVB12B, NARF-AS1, ERP44, GOLT1B, VDAC1, MRPL47, RNR2, GLIS2, CD200R1L, RPLP0, PDAP1, SLPI, CAP2P1, MRPS5, BUD23, CCNA2, ZNF316, ARHGAP20, UQCRH, GAPDHP14, HECTD1, RN7SL487P, MPDU1, C9, LINC00612,
COQ8A, TRIP6, CHMP4B, ACOX1, APOA1, HMGN5, BAIAP2L1, MCM2, NDUFS2, MCM7, JAM3, DCAF12, BACH1-IT2, NTAN1P2, CDC6, IGFBP4, PSMA4, DMC1, HNRNPA1P16, ATG4B, GSS, LINC00853, FSTL1, FABP1, FGG,
RBM44, DANCR, BCAS2, VRTN, LINC01725, PSME3, DRD4, SRRT, CUL5, PTK7, MTMR7, BRD3, ANKRD20A18P, H3C12, C1orf174, SNRPGP4, LBP, LINC01273, FTL, LAMP5, DDX41, ZC3H7B, IDNK, METTL2B, PERP,
NFE2L3P1, ACAP2-IT1, GRHL3, CXCL14, PTX3

Experiment: SLC25A25-AS1 experiment 200
